Organism: Homo sapiens
Source: Enrichr library HDSigDB Human 2021
Set type: gene signatures collected for Huntington's disease research
Resource: https://www.hdinhd.org/

Genes (24):
MATN1, SHMT2, IFITM2, GDPGP1, CREB3L3, ANXA8, VNN1, SLC46A2, RHO, PKD1L2, TMEM255B, GSDME, PSCA, SLC7A3, SMOC2, IFITM3, PTPRF, TKTL1, SLC7A5, RGL2, PLEKHS1, ANXA8L1, CFAP20DC, RBPJL

Gene list: Genes Down-Regulated In Myotonic Dystrophy 2 Markes In Human Frontal Lobe GSE68890
Study: GSE68890
